AE-04-DX45_0.1uM
Homo sapiens, Harmonizome dataset NIBR DRUG-seq U2OS MoA Box Gene Expression Profiles

Dose=0.1uM, (R)-2,3,4,5-Tetrahydro-8-chloro-3-methyl-5-phenyl-1H-3-benzazepin-7-ol, DRD5 antagonist;Dopamine D5 Antagonists;DRD1 antagonist;Dopamine D1 Antagonists targeting DRD1, DRD5 (Novartis, 3036864)

Link: https://pubchem.ncbi.nlm.nih.gov/compound/3036864
Set type: drug perturbation
Association: gene-drug perturbation associations by differential expression of gene following drug perturbation
Measurement: gene expression by RNA-seq

Increased expression (13):
- NONO (non-POU domain containing octamer binding)
- EIF3H (eukaryotic translation initiation factor 3 subunit H)
- DHPS (deoxyhypusine synthase)
- ATP13A5 (ATPase 13A5)
- ABHD14B (abhydrolase domain containing 14B)
- GNAS (GNAS complex locus)
- SURF1 (SURF1 cytochrome c oxidase assembly factor)
- DHRS2 (dehydrogenase/reductase 2)
- RBBP8NL (RBBP8 N-terminal like)
- RPL27A (ribosomal protein L27a)
- YIF1B (Yip1 interacting factor homolog B, membrane trafficking protein)
- KRT80 (keratin 80)
- DAD1 (defender against cell death 1)

Decreased expression (1):
- TBPL1 (TATA-box binding protein like 1)
